# monorden-836

Organism: Homo sapiens
Source: Enrichr library Old CMAP
Set type: genes differentially expressed after treatment with a drug or compound
Resource: http://www.broadinstitute.org/cmap/

Up-regulated or higher (100):
- TFF2 (trefoil factor 2)
- IFT54 (intraflagellar transport 54)
- HMOX1 (heme oxygenase 1)
- DNAJB4 (DnaJ heat shock protein family (Hsp40) member B4)
- HNRNPD (heterogeneous nuclear ribonucleoprotein D)
- HIKESHI (heat shock protein nuclear import factor hikeshi)
- MAP1B (microtubule associated protein 1B)
- AKR1C2 (aldo-keto reductase family 1 member C2)
- GUSBP3 (GUSB pseudogene 3)
- DIP2A (DIP2 acetate--CoA ligase A)
- NAAA (N-acylethanolamine acid amidase)
- PHKA2 (phosphorylase kinase regulatory subunit alpha 2)
- SLC7A11 (solute carrier family 7 member 11)
- ASAP3 (ArfGAP with SH3 domain, ankyrin repeat and PH domain 3)
- SH3BGR (SH3 domain binding glutamate rich protein)
- PIK3CD (phosphatidylinositol-4,5-bisphosphate 3-kinase catalytic subunit delta)
- ABHD4 (abhydrolase domain containing 4, N-acyl phospholipase B)
- TMEM97 (transmembrane protein 97)
- HSPA4L (heat shock protein family A (Hsp70) member 4 like)
- CCNJL (cyclin J like)
- BDKRB2 (bradykinin receptor B2)
- TSPYL2 (TSPY like 2)
- SCARB1 (scavenger receptor class B member 1)
- HSD17B7 (hydroxysteroid 17-beta dehydrogenase 7)
- TM2D1 (TM2 domain containing 1)
- DBT (dihydrolipoamide branched chain transacylase E2)
- RGS2 (regulator of G protein signaling 2)
- ZMYND8 (zinc finger MYND-type containing 8)
- PGF (placental growth factor)
- CASP7 (caspase 7)
- CHORDC1 (cysteine and histidine rich domain containing 1)
- ZC3HAV1 (zinc finger CCCH-type containing, antiviral 1)
- SOX9 (SRY-box transcription factor 9)
- ITPR1 (inositol 1,4,5-trisphosphate receptor type 1)
- MYL6 (myosin light chain 6)
- PLOD1 (procollagen-lysine,2-oxoglutarate 5-dioxygenase 1)
- NAP1L2 (nucleosome assembly protein 1 like 2)
- GNL3L (G protein nucleolar 3 like)
- GRB10 (growth factor receptor bound protein 10)
- GTF3C3 (general transcription factor IIIC subunit 3)
- CPEB1 (cytoplasmic polyadenylation element binding protein 1)
- SLC5A3 (solute carrier family 5 member 3)
- RAB3IL1 (RAB3A interacting protein like 1)
- RNF24 (ring finger protein 24)
- CCDC69 (coiled-coil domain containing 69)
- ENGASE (endo-beta-N-acetylglucosaminidase)
- CAVIN1 (caveolae associated protein 1)
- ATP9B (ATPase phospholipid transporting 9B)
- UNKL (unk like zinc finger)
- ZNF227 (zinc finger protein 227)
- DNAJA1 (DnaJ heat shock protein family (Hsp40) member A1)
- LLGL1 (LLGL scribble cell polarity complex component 1)
- METTL16 (methyltransferase 16, RNA N6-adenosine)
- SERPINH1 (serpin family H member 1)
- HEXIM1 (HEXIM P-TEFb complex subunit 1)
- LINC03124 (long independently transcribed non-coding RNA 3124)
- BDKRB1 (bradykinin receptor B1)
- AHCYL2 (adenosylhomocysteinase like 2)
- MAPK14 (mitogen-activated protein kinase 14)
- NR3C1 (nuclear receptor subfamily 3 group C member 1)
- OSGIN1 (oxidative stress induced growth inhibitor 1)
- MRPL52 (mitochondrial ribosomal protein L52)
- MLLT11 (MLLT11 transcription factor 7 cofactor)
- PPID (peptidylprolyl isomerase D)
- AKR1C3 (aldo-keto reductase family 1 member C3)
- SNAPC3 (small nuclear RNA activating complex polypeptide 3)
- TCF12 (transcription factor 12)
- REPS1 (RALBP1 associated Eps domain containing 1)
- HSPA1L (heat shock protein family A (Hsp70) member 1 like)
- SLC25A21 (solute carrier family 25 member 21)
- ZBTB43 (zinc finger and BTB domain containing 43)
- P4HA2 (prolyl 4-hydroxylase subunit alpha 2)
- DAPP1 (dual adaptor of phosphotyrosine and 3-phosphoinositides 1)
- FXR1 (FMR1 autosomal homolog 1)
- LAMP1 (lysosome associated membrane protein 1)
- NCOA2 (nuclear receptor coactivator 2)
- MORC4 (MORC family CW-type zinc finger 4)
- GADD45G (growth arrest and DNA damage inducible gamma)
- BAG2 (BAG cochaperone 2)
- PKNOX1 (PBX/knotted 1 homeobox 1)
- CACYBP (calcyclin binding protein)
- RANBP1 (RAN binding protein 1)
- HSPH1 (heat shock protein family H (Hsp110) member 1)
- EXOC7 (exocyst complex component 7)
- ADCY7 (adenylate cyclase 7)
- HSPA6 (heat shock protein family A (Hsp70) member 6)
- CSRP2 (cysteine and glycine rich protein 2)
- DNAJB1 (DnaJ heat shock protein family (Hsp40) member B1)
- ABHD3 (abhydrolase domain containing 3, phospholipase)
- HSPA1A (heat shock protein family A (Hsp70) member 1A)
- SYNM (synemin)
- IQCK (IQ motif containing K)
- ARG2 (arginase 2)
- USP34 (ubiquitin specific peptidase 34)
- ADM (adrenomedullin)
- UBOX5 (U-box domain containing 5)
- LNPEP (leucyl and cystinyl aminopeptidase)
- SMARCC2 (SWI/SNF related BAF chromatin remodeling complex subunit C2)
- ZNF165 (zinc finger protein 165)
- DCN (decorin)

Down-regulated or lower (100):
ACTR3B, ADCY6, ALDH1A3, ANKRD26, AOPEP, APH1B, ARHGEF6, ARMC6, ASPHD1, BAHCC1, BCL9, BFSP1, BIK, CCDC15, CDKL3, CEBPA, CHAC1, CHST12, CIAO3, CTNNBIP1, CYP1A1, CYP26A1, DBNDD1, DHRS3, DNAAF2,
DSE, EGR3, FAM193B, FCHSD2, FNTB, FOXD1, FOXRED2, FZD2, GLS2, GSTM2, GTF2I, H2BC10, HIVEP1, HOOK1, ID1, KCNK15, KCNN4, KLF11, LCP1, MATK, MEIS1, METTL4, METTL8, MID1IP1, MIS18BP1,
MTERF1, MYC, NCS1, NEIL3, NFE2L3, NFKBIA, NR1D2, NUP42, P2RY2, PLEKHA1, PRKCD, PTTG3P, PYCR3, RBM42, RGS16, RHPN1-AS1, RIBC2, RNF113A, RNF170, RRS1, RTL10, SCO2, SHARPIN, SLC16A2, SLC27A6,
SLC38A12, SLC46A3, SMAD7, SMCO4, SMPD2, SOBP, SPATA2L, SYTL2, TAF1A, TARP, TBC1D31, TBCC, TFAP4, TRIM45, TSEN2, URB2, USP5, VCPIP1, WEE1, XRCC3, ZBTB25, ZC3H3, ZNF23, ZNF571, ZXDC
